Organism: Homo sapiens
Source: Harmonizome dataset NIBR DRUG-seq U2OS MoA Box Gene Expression Profiles
Set type: drug perturbation
Association: gene-drug perturbation associations by differential expression of gene following drug perturbation
Measurement: gene expression by RNA-seq

Increased expression (63):
KISS1, MMP9, ATP6V0B, TGM2, TIMP1, HMGA1, MT2A, MFSD2B, SAA2, ITGB5, RPS5, RPL28, HDAC5, BEX2, RPL18A, MVP, ARPC1B, SPHK1, ID3, CD59, FAU, ITPA, LINC02762, NNMT, MYL2,
C8orf33, HRNR, TNIP1, PLAUR, SSR4, CTSB, SLC25A37, RPL35, KRT18, EFHD2, TMEM208, LGALS1, POLR2I, SSR3, POLD2, SCG5, MFSD12, GUK1, CD63, MBOAT7, TMEM205, DDX41, SELENOM, RPS18, RPS9,
RPS15, ABHD14A-ACY1, UBA52, XIRP1, RPS16, RANGAP1, SYTL3, ALPL, TMEM160, RPL36, RXRB, HLA-A, ZNRD2

Decreased expression (99):
- TMSB4X (thymosin beta 4 X-linked)
- S100A10 (S100 calcium binding protein A10)
- TPM1 (tropomyosin 1)
- KRT75 (keratin 75)
- FOXS1 (forkhead box S1)
- CRABP2 (cellular retinoic acid binding protein 2)
- GLS2 (glutaminase 2)
- FSCN1 (fascin actin-bundling protein 1)
- SPARC (secreted protein acidic and cysteine rich)
- GLIPR2 (GLI pathogenesis related 2)
- TAGLN (transgelin)
- MARCKSL1 (MARCKS like 1)
- KRT17 (keratin 17)
- MAGED1 (MAGE family member D1)
- SNAPC1 (small nuclear RNA activating complex polypeptide 1)
- CPA4 (carboxypeptidase A4)
- GSTM4 (glutathione S-transferase mu 4)
- FTL (ferritin light chain)
- PDLIM1 (PDZ and LIM domain 1)
- AKIP1 (A-kinase interacting protein 1)
- EDN2 (endothelin 2)
- RHOB (ras homolog family member B)
- SCX (scleraxis bHLH transcription factor)
- FKBP9 (FKBP prolyl isomerase 9)
- FSTL1 (follistatin like 1)
- ADGRG1 (adhesion G protein-coupled receptor G1)
- PFDN1 (prefoldin subunit 1)
- GP6 (glycoprotein VI platelet)
- APLP1 (amyloid beta precursor like protein 1)
- CCSER2 (coiled-coil serine rich protein 2)
- ST13 (ST13 Hsp70 interacting protein)
- CNN1 (calponin 1)
- DUSP12 (dual specificity phosphatase 12)
- TIMP3 (TIMP metallopeptidase inhibitor 3)
- FHL2 (four and a half LIM domains 2)
- ITFG1 (integrin alpha FG-GAP repeat containing 1)
- LOXL1 (lysyl oxidase like 1)
- EIF1 (eukaryotic translation initiation factor 1)
- ZNF703 (zinc finger protein 703)
- NPPB (natriuretic peptide B)
- KRT80 (keratin 80)
- SELENOW (selenoprotein W)
- CLPTM1L (CLPTM1 like)
- CLU (clusterin)
- GINS1 (GINS complex subunit 1)
- GOLGA4 (golgin A4)
- ACTG1 (actin gamma 1)
- LMCD1 (LIM and cysteine rich domains 1)
- UBL4A (ubiquitin like 4A)
- NDN (necdin, MAGE family member)
- MDK (midkine)
- MTHFD2 (methylenetetrahydrofolate dehydrogenase (NADP+ dependent) 2, methenyltetrahydrofolate cyclohydrolase)
- CALB2 (calbindin 2)
- ACKR3 (atypical chemokine receptor 3)
- METRNL (meteorin like, glial cell differentiation regulator)
- SOX4 (SRY-box transcription factor 4)
- CBFA2T2 (CBFA2/RUNX1 partner transcriptional co-repressor 2)
- DDAH2 (DDAH family member 2, ADMA-independent)
- COL1A1 (collagen type I alpha 1 chain)
- GNAS (GNAS complex locus)
- MAP3K9 (mitogen-activated protein kinase kinase kinase 9)
- CDC42BPB (CDC42 binding protein kinase beta)
- CLDN4 (claudin 4)
- CXCL14 (C-X-C motif chemokine ligand 14)
- PEBP1 (phosphatidylethanolamine binding protein 1)
- HR (HR lysine demethylase and nuclear receptor corepressor)
- RARG (retinoic acid receptor gamma)
- TTLL10 (tubulin tyrosine ligase like 10)
- FGF21 (fibroblast growth factor 21)
- AP1M2 (adaptor related protein complex 1 subunit mu 2)
- SMCO4 (single-pass membrane protein with coiled-coil domains 4)
- FTH1 (ferritin heavy chain 1)
- RAB32 (RAB32, member RAS oncogene family)
- RHOBTB3 (Rho related BTB domain containing 3)
- ANXA2 (annexin A2)
- DPH3 (diphthamide biosynthesis 3)
- APOLD1 (apolipoprotein L domain containing 1)
- SAE1 (SUMO1 activating enzyme subunit 1)
- MAB21L4 (mab-21 like 4)
- TAGLN2 (transgelin 2)
- COL16A1 (collagen type XVI alpha 1 chain)
- CREBBP (CREB binding lysine acetyltransferase)
- SNRNP27 (small nuclear ribonucleoprotein U4/U6.U5 subunit 27)
- CNN3 (calponin 3)
- GDE1 (glycerophosphodiester phosphodiesterase 1)
- GNAL (G protein subunit alpha L)
- GSN (gelsolin)
- CCNI (cyclin I)
- HIP1R (huntingtin interacting protein 1 related)
- SRSF3 (serine and arginine rich splicing factor 3)
- KREMEN2 (kringle containing transmembrane protein 2)
- POTEF (POTE ankyrin domain family member F)
- GNPDA1 (glucosamine-6-phosphate deaminase 1)
- CDKN1B (cyclin dependent kinase inhibitor 1B)
- TADA3 (transcriptional adaptor 3)
- MFN1 (mitofusin 1)
- RCAN3 (regulator of calcineurin 3)
- NSUN2 (NOP2/Sun RNA methyltransferase 2)
- REXO2 (RNA exonuclease 2)

Gene list: AB-14-GQ48_10uM
Dose=10uM, Nitroarginine, Nitric Oxide Synthase Inhibitors targeting NOS3 (Novartis, 440005)
Link: https://pubchem.ncbi.nlm.nih.gov/compound/440005
